Gene set: Phenylephrine (hydrochloride)_RPMI-7951
Species: Homo sapiens
Database: Harmonizome dataset Tahoe Therapeutics Tahoe 100M Perturbation Atlas
Description: Phenylephrine (hydrochloride) perturbation in RPMI-7951 cell line (Tahoe Therapeutics)
Set type: drug perturbation
Association: gene-drug perturbation associations by differential expression of gene following drug perturbation
Measurement: gene expression by RNA-seq

Increased expression (100):
- STC1 (stanniocalcin 1)
- PGK1 (phosphoglycerate kinase 1)
- PLOD2 (procollagen-lysine,2-oxoglutarate 5-dioxygenase 2)
- ITGB1 (integrin subunit beta 1)
- NAMPT (nicotinamide phosphoribosyltransferase)
- FNDC3B (fibronectin type III domain containing 3B)
- CXCL8 (C-X-C motif chemokine ligand 8)
- FAM20C (FAM20C golgi associated secretory pathway kinase)
- HIF1A (hypoxia inducible factor 1 subunit alpha)
- GOLGA4 (golgin A4)
- DSCAM (DS cell adhesion molecule)
- ERRFI1 (ERBB receptor feedback inhibitor 1)
- RBM39 (RNA binding motif protein 39)
- H1-0 (H1.0 linker histone)
- TOP2A (DNA topoisomerase II alpha)
- RLF (RLF zinc finger)
- ATP13A3 (ATPase 13A3)
- TFPI2 (tissue factor pathway inhibitor 2)
- SETD5 (SET domain containing 5)
- HNRNPA2B1 (heterogeneous nuclear ribonucleoprotein A2/B1)
- ATP2B1 (ATPase plasma membrane Ca2+ transporting 1)
- ZNF292 (zinc finger protein 292)
- TPM4 (tropomyosin 4)
- MT2A (metallothionein 2A)
- YWHAZ (tyrosine 3-monooxygenase/tryptophan 5-monooxygenase activation protein zeta)
- GBE1 (1,4-alpha-glucan branching enzyme 1)
- HSP90AB1 (heat shock protein 90 alpha family class B member 1)
- SMC4 (structural maintenance of chromosomes 4)
- CTNNB1 (catenin beta 1)
- ARRDC3 (arrestin domain containing 3)
- TMF1 (TATA element modulatory factor 1)
- MCTP2 (multiple C2 and transmembrane domain containing 2)
- YME1L1 (YME1 like 1 ATPase)
- COL1A2 (collagen type I alpha 2 chain)
- CD109 (CD109 molecule)
- CLIC4 (CLIC family member 4)
- HNRNPU (heterogeneous nuclear ribonucleoprotein U)
- ADAM17 (ADAM metallopeptidase domain 17)
- OGT (O-linked N-acetylglucosamine (GlcNAc) transferase)
- CENPF (centromere protein F)
- KCNMA1 (potassium calcium-activated channel subfamily M alpha 1)
- SERPINE1 (serpin family E member 1)
- INHBA (inhibin subunit beta A)
- ANKRD28 (ankyrin repeat domain 28)
- ZNF654 (zinc finger protein 654)
- CALM2 (calmodulin 2)
- NIPBL (NIPBL cohesin loading factor)
- TBC1D23 (TBC1 domain family member 23)
- FMNL2 (formin like 2)
- PTPN14 (protein tyrosine phosphatase non-receptor type 14)
- P4HA1 (prolyl 4-hydroxylase subunit alpha 1)
- USP9X (ubiquitin specific peptidase 9 X-linked)
- ENO1 (enolase 1)
- MKI67 (marker of proliferation Ki-67)
- TBL1XR1 (TBL1X/Y related 1)
- MYO1B (myosin IB)
- ESYT2 (extended synaptotagmin 2)
- ITCH (itchy E3 ubiquitin protein ligase)
- BTAF1 (B-TFIID TATA-box binding protein associated factor 1)
- SDC4 (syndecan 4)
- SOD2 (superoxide dismutase 2)
- COPA (coat protein complex I subunit alpha)
- ANLN (anillin, actin binding protein)
- LDHA (lactate dehydrogenase A)
- FAM13A (family with sequence similarity 13 member A)
- CENPE (centromere protein E)
- TOP2B (DNA topoisomerase II beta)
- PIK3CA (phosphatidylinositol-4,5-bisphosphate 3-kinase catalytic subunit alpha)
- UBA6 (ubiquitin like modifier activating enzyme 6)
- CSDE1 (cold shock domain containing E1)
- CSNK1A1 (casein kinase 1 alpha 1)
- EYA1 (EYA transcriptional coactivator and phosphatase 1)
- IQGAP1 (IQ motif containing GTPase activating protein 1)
- CALU (calumenin)
- ELL2 (elongation factor for RNA polymerase II 2)
- HSPA5 (heat shock protein family A (Hsp70) member 5)
- SPTBN1 (spectrin beta, non-erythrocytic 1)
- CERT1 (ceramide transporter 1)
- RAD21 (RAD21 cohesin complex component)
- MBNL1 (muscleblind like splicing regulator 1)
- KDM6A (lysine demethylase 6A)
- SNAP25 (synaptosome associated protein 25)
- EMP1 (epithelial membrane protein 1)
- GPSM2 (G protein signaling modulator 2)
- PPP1R15A (protein phosphatase 1 regulatory subunit 15A)
- MMAB (metabolism of cobalamin associated B)
- WTAP (WT1 associated protein)
- NRP2 (neuropilin 2)
- RAB6A (RAB6A, member RAS oncogene family)
- LMAN1 (lectin, mannose binding 1)
- THBS1 (thrombospondin 1)
- ACBD3 (acyl-CoA binding domain containing 3)
- PPME1 (protein phosphatase methylesterase 1)
- FXR1 (FMR1 autosomal homolog 1)
- SEPTIN2 (septin 2)
- SRP54 (signal recognition particle 54)
- NF1 (neurofibromin 1)
- B2M (beta-2-microglobulin)
- TPM3 (tropomyosin 3)
- NGLY1 (N-glycanase 1)

Decreased expression (100):
- FTL (ferritin light chain)
- HLA-B (major histocompatibility complex, class I, B)
- SPARC (secreted protein acidic and cysteine rich)
- FRMD4A (FERM domain containing 4A)
- TMSB10 (thymosin beta 10)
- RPLP1 (ribosomal protein lateral stalk subunit P1)
- COL1A1 (collagen type I alpha 1 chain)
- CDH13 (cadherin 13)
- RPL35A (ribosomal protein L35a)
- GAPDH (glyceraldehyde-3-phosphate dehydrogenase)
- NAV1 (neuron navigator 1)
- IFI6 (interferon alpha inducible protein 6)
- RPS6 (ribosomal protein S6)
- RPL37A (ribosomal protein L37a)
- COL5A3 (collagen type V alpha 3 chain)
- TGFBI (transforming growth factor beta induced)
- EGR1 (early growth response 1)
- SP100 (SP100 nuclear body protein)
- IGFBP3 (insulin like growth factor binding protein 3)
- TIMP1 (TIMP metallopeptidase inhibitor 1)
- TIMP3 (TIMP metallopeptidase inhibitor 3)
- RPS19 (ribosomal protein S19)
- COL6A1 (collagen type VI alpha 1 chain)
- HLA-A (major histocompatibility complex, class I, A)
- EEF2 (eukaryotic translation elongation factor 2)
- PARP14 (poly(ADP-ribose) polymerase family member 14)
- RPL11 (ribosomal protein L11)
- EPSTI1 (epithelial stromal interaction 1)
- PSD3 (pleckstrin and Sec7 domain containing 3)
- RNF213 (ring finger protein 213)
- RPLP2 (ribosomal protein lateral stalk subunit P2)
- COL6A2 (collagen type VI alpha 2 chain)
- RPL36 (ribosomal protein L36)
- RPS8 (ribosomal protein S8)
- FTH1 (ferritin heavy chain 1)
- RPL9 (ribosomal protein L9)
- TNNC1 (troponin C1, slow skeletal and cardiac type)
- IFITM3 (interferon induced transmembrane protein 3)
- EGFR (epidermal growth factor receptor)
- RPL31 (ribosomal protein L31)
- TGFB1 (transforming growth factor beta 1)
- MARCKS (myristoylated alanine rich protein kinase C substrate)
- RPS25 (ribosomal protein S25)
- TPT1 (tumor protein, translationally-controlled 1)
- RPS5 (ribosomal protein S5)
- COL5A1 (collagen type V alpha 1 chain)
- HLA-C (major histocompatibility complex, class I, C)
- EML5 (EMAP like 5)
- FHIT (fragile histidine triad diadenosine triphosphatase)
- RPS13 (ribosomal protein S13)
- ACTG1 (actin gamma 1)
- SHISA5 (shisa family member 5)
- RPL23 (ribosomal protein L23)
- HELZ2 (helicase with zinc finger 2)
- S100A10 (S100 calcium binding protein A10)
- CUX1 (cut like homeobox 1)
- PTPRG (protein tyrosine phosphatase receptor type G)
- NDRG1 (N-myc downstream regulated 1)
- CADM1 (cell adhesion molecule 1)
- HSP90AA1 (heat shock protein 90 alpha family class A member 1)
- RPL8 (ribosomal protein L8)
- RPL28 (ribosomal protein L28)
- RPL30 (ribosomal protein L30)
- COLEC10 (collectin subfamily member 10)
- RPL35 (ribosomal protein L35)
- RPS12 (ribosomal protein S12)
- TNS3 (tensin 3)
- RPS14 (ribosomal protein S14)
- LOC112694756 (uncharaterized LOC112694756)
- ENO2 (enolase 2)
- MX1 (MX dynamin like GTPase 1)
- MMP2 (matrix metallopeptidase 2)
- PITPNC1 (phosphatidylinositol transfer protein cytoplasmic 1)
- LOC102724023 (glutamine amidotransferase class 1 domain containing 3B)
- EXT1 (exostosin glycosyltransferase 1)
- RPL34 (ribosomal protein L34)
- RPS21 (ribosomal protein S21)
- HMGA1 (high mobility group AT-hook 1)
- TAOK3 (TAO kinase 3)
- SVIL (supervillin)
- GLMN (glomulin)
- IFITM1 (interferon induced transmembrane protein 1)
- SMAD3 (SMAD family member 3)
- RPS29 (ribosomal protein S29)
- RPL26 (ribosomal protein L26)
- SLIT2 (slit guidance ligand 2)
- ATXN1 (ataxin 1)
- EPAS1 (endothelial PAS domain protein 1)
- GLIS3 (GLIS family zinc finger 3)
- CHST11 (carbohydrate sulfotransferase 11)
- TIMP2 (TIMP metallopeptidase inhibitor 2)
- PKM (pyruvate kinase M1/2)
- HDAC9 (histone deacetylase 9)
- COMMD10 (COMM domain containing 10)
- EIF1 (eukaryotic translation initiation factor 1)
- HPCAL1 (hippocalcin like 1)
- RAD51B (RAD51 paralog B)
- IGFBP5 (insulin like growth factor binding protein 5)
- EIF4G3 (eukaryotic translation initiation factor 4 gamma 3)
- PSMA7 (proteasome 20S subunit alpha 7)
